Gene set: Genes Up-Regulated In PC12 Htt-Q74 Vs PC12 Htt-Q23 Upon 96 H Of Induction PMID28499347
Species: Homo sapiens
Database: Enrichr library HDSigDB Human 2021
Study: PMID:28499347
Set type: gene signatures collected for Huntington's disease research
Resource: https://www.hdinhd.org/

Genes (326):
SPARC, CTRB1, EPHX2, SELENOS, POLR3GL, SCG5, SNCG, TINAGL1, TXNIP, HMGCS2, AKR1A1, UAP1L1, TCEA2, KLHL35, ENO3, DAP, WNT6, CALML4, RABAC1, SERPINI1, PGAP4, KCNIP3, SLC5A5, BEND6, RASL11A,
SLC27A1, L3HYPDH, EFEMP2, WIF1, SULT1A1, FEZ1, CSAD, GSTM1, RPUSD4, PAH, SULT1A2, PRKN, CD276, ABTB1, C1QTNF1, BET1L, PTPRA, B4GALT3, GM2A, SYN2, MORN2, HADH, TSKU, USP41P, NQO1,
GRWD1, TMEM179B, SLC43A1, ECE2, GAS1, CREG1, CXCL10, COQ8A, JAM3, DPP7, NPC2, PINLYP, GHITM, CELA1, RHOV, TOX, TIPE2, CDH2, PCP4, GGH, NIT2, HCST, DNAJA3, GPR146, SYTL1,
NIT1, GADD45A, PLBD2, DELE1, NPPB, SUMF2, COASY, CRYAB, CLCNKA, CYP4F12, PHLDA2, DEAF1, FAM3A, GABARAPL1, PTN, TMEM176A, SGCE, HOGA1, ATPSCKMT, SULT1A4, NOB1, MX1, LANCL1, TMEM102, GSTT2B,
PCOLCE, TMEM231, PNCK, TMEM175, NDUFV3, SPNS1, IFITM2, SLC67A1, GALNT11, CPQ, SPAG1, LDHB, YIPF2, HABP4, FBXO9, AKR7A2, STYXL1, CYP4F3, GSTM5, SQOR, CD59, HSF4, RBFOX3, CTRB2, PEX5L,
TRIQK, MACROD1, MCCC2, CLN6, PIGT, DIPK1A, FTL, OLFM2, NRBP2, RPUSD3, ECH1, RAB3D, AJUBA, CADM2, WFDC1, CRYL1, EPDR1, NTSR2, SLC50A1, IRAK2, TCEA3, MGST1, GSTA1, FAHD2B, MPV17,
GABARAPL3, RRAGD, PPCS, CTSB, PTDSS2, RETSAT, MCUB, IZUMO4, TAX1BP3, ACOT4, PPM1J, ENOPH1, SFXN5, SLC30A1, STON2, FUCA2, PNPO, WBP1, KASH5, ARMCX6, CYB5R3, OLFML3, MPND, GMPR, FILIP1L,
TMEM37, PCOLCE2, CYP4F2, USP18, RAB3IL1, NEXN, IFITM3, ZDHHC1, SULT1A3, ZFAND2A, CTSD, PLIN5, CTSL, IL15RA, SLC7A4, VNN1, OSGIN1, C1R, RAD52, PMM1, RGS13, PRDX2, FAM219B, OASL, MTUS2,
LRPAP1, THNSL2, LARGE2, IFITM1, GSTT2, AIG1, KLHDC8B, ITM2B, PINK1, BSG, TMOD4, SMARCD3, ACOT2, GSTA5, TMED3, GSTA2, SERPINB6, TRIM54, PXMP4, SLC27A3, ARAF, ALG11, PRDX5, GSTA3, DECR1,
SEPTIN10, COQ8B, MGMT, MFGE8, AFMID, HYAL1, SQSTM1, UBA7, DPEP3, HTATIP2, MLYCD, TTLL9, CHCHD6, FBXO36, DHRS11, DERL3, DYNC2LI1, NOL3, SLC25A42, ABHD4, IFI44L, KRTCAP3, WDR45, BCAM, CDKN1C,
CFD, SMIM14, RERG, GPR137B, NRN1L, TGIF1, NAPA, SNAI2, MX2, PYROXD2, HIBADH, CLCNKB, MIPOL1, RIT1, BTBD6, SLC48A1, CYP4F11, PLPP1, CLU, CTSV, SGK1, TST, GALM, SSPN, TANGO2,
SLC33A2, ADSS1, TRAPPC6A, PAOX, NGLY1, ANKRD13D, MAT2B, SERPINF1, ORMDL2, EPHX1, TMEM205, SLC26A11, RAB26, ACADVL, MTURN, SNX32, SLC25A23, GAMT, AKR7L, STK33, IGFBP6, ACOT1, NRN1, FASTK, SDC2,
MICAL2, ARRDC1, FKBP14, AKR7A3, HTRA4, FBXO8, SLIT2, AQP11, SBDS, ERLEC1, MRM1, BDH2, ACY3, CRYM, SIRT3, FBP2, NMRK1, DRC4, LRRC52, GOLM1, TMEM179, EIF4A2, FAHD2A, SOD2, ASAH1,
GPR160
